# BRD-K68174511_torin-2_SKBR3_3_h_1.11_um

Organism: Homo sapiens
Source: Harmonizome dataset LINCS L1000 CMAP Signatures of Differentially Expressed Genes for Small Molecules
Set type: small molecule perturbation
Association: gene-small molecule associations by differential expression of gene following small molecule perturbation
Measurement: gene expression by L1000 assay

Increased expression (71):
AURKA, 1060P11.3, TATDN2, MAMLD1, S100P, AGTR1, CCNF, CAPN3, ELANE, ID4, RASGRP1, CENPE, XIST, TFF1, DENND2D, SCYL3, BAZ2B, IGF2BP3, CCNG2, CDKN1B, LEF1, H2BC8, EGF, SCGB2A1, TBC1D31,
TSPAN5, HNRNPDL, BBOX1, ZNF451, KHDC4, ANK2, CALD1, GARRE1, HNRNPD, CDKN1C, SLC16A4, SNHG32, TBX3, KIF20A, HERPUD1, ADD3, ZHX2, GRB7, SFRP1, H2AC6, CDK12, STC2, CDK19, VCAN, RSRP1,
HMGB2, SCGB1D2, TMT1A, TOP2A, ANKRD10, KAT6B, KDM3A, ERAP2, TGIF1, ADM, BPHL, STX1A, IGFBP5, TOM1L1, ARID5B, TRA2A, SLC4A1, GPM6B, NOTCH2NLA, TSC22D3, AZGP1

Decreased expression (55):
ADA, ADO, AIF1, ALDH1A3, ANOS1, BEX3, BEX4, CCND2, CCNE2, CD9, CDC25A, COL1A1, COLEC12, CSTA, CTSZ, CYB5A, DEGS1, EIF5A, EMP1, ENO1, EPB41L4B, FABP4, FABP5, FHL2, FOLR1,
GNAS, GUCY1A1, HDGFL3, HLA-DQA1, HLA-DQB1, ISG15, JAG1, KLF4, LAMP3, LAPTM5, LSP1, LYN, MAT2A, MYCN, NIP7, PECAM1, PTPRO, RAD51C, REEP1, RRS1, RUNX3, S100A7, SCD, SFN, SLC39A8,
SLC43A3, SPINK2, TACC1, TCEAL9, VASP
